Organism: Mus musculus
Source: Enrichr library RNAseq Automatic GEO Signatures Mouse
Set type: genes differentially expressed between conditions of a GEO RNA-seq study

Up-regulated or higher (250):
Pde4b, Rplp0, Nt5dc3, H2-K1, Mmp13, Gvin2, Ddx5, Kitl, Ier5, Socs1, Matn4, Spty2d1, Cxcl1, Metrnl, Cdkn1a, Mat2a, Tubb6, Cfl1, Slc15a3, Ccl7, Pdlim5, Slc5a3, Sqstm1, Mid1, Dusp5,
Kansl1l, Hapstr1, Alcam, Ccrl2, Stat2, Wipi2, Fkbp5, Sertad1, Cmpk2, AI607873, Ero1a, G3bp1, Glrx, Acod1, Fam107b, Hexim1, Chd4, Irf1, Cflar, Gch1, Rsad2, Frmd6, Pvr, Ddx60, Ifi202b,
Hspa5, Zfand5, Slc2a1, Tiparp, Azin1, Cdc42bpg, Gls, Ptprj, Vcl, Cd14, Il1a, Nfkb1, Il7, Carhsp1, Cxcl10, Hbegf, Insig1, Itgav, Mx1, Nlrp3, Raly, Ctsl, Abi1, Dusp2, RP24-560O24.2,
Tuba1c, Rap1b, Jund, Emp1, Calm1, Nfkbiz, H2-D1, Ext1, Jak2, Stx11, Amd1, Mtmr14, Gadd45b, Cers6, C5ar1, Bcl2l11, Slc16a1, Ripk2, Rnf19b, Clic4, Hsp90aa1, Pnp, Il6, Rbpjl, Irf7,
Gbp2, Nop56, Ccl5, Bcl2a1d, Oat, Cd44, Zup1, Man1a, Bcl2a1b, Calr, Il12b, Fap, Ccl3, Nfkbib, Cxcl2, Tob1, Plaur, Rel, Ifi203, Tes, Marcksl1, H2-Q10, Junb, Wsb1, Cpd,
Nfkb2, Il1b, Nabp1, Map2k3, Peli1, Ifit1, Baiap2, Helz2, Stk40, Kdm6b, Atp2b4, Parp9, Ehd4, Ccnyl1, Csrnp1, Mx2, Tor3a, Errfi1, Icam1, Plek, Stip1, Fus, Zc3hav1, Tnfaip3, Odc1,
Rnf213, Socs3, Cdc42ep4, Cnnm4, Tfrc, Psd, Peg10, Fbxo33, Rab11fip1, Pnrc1, Trex1, Pcna, Chchd2, Rybp, Hspa1a, Flnb, Tnf, Ccl2, Ets2, Maff, Irgm2, Rab8b, Susd6, Nfkbia, Mapkapk2,
H2-Q4, Dynll1, Cemip2, Usp18, Slc38a2, Slc16a10, Zc3h12c, Herpud1, Mknk2, Kctd12, Herc6, Jpt1, Zswim4, Sp140, Cybb, Sele, Gtf2f1, Hnrnph1, Cd164, Gm15280, Btg1, Ier3, Eif1, Slc7a8, Heatr9,
Sdc4, Ptpre, Gvin4, Ifi204, Lgr4, Irgm1, Slfn2, Ehd1, Isg15, Ppp1r15a, Gbp7, Lif, Ftl1, Txnrd1, Ifrd1, Acly, Ptgs2, Ccl4, Pabpc1, Gm13889, Dnajb9, Cpeb4, Map2k1, Olr1, Slc4a7,
H3f3b, Itga5, Srgn, P4ha1, Ubash3b, Osgin2, Parp14, Ifih1, Tnfaip2, Ell2, Cd40, Rabgef1, Slbp, Sod2, Ptbp1, Etv5, Lilrb4a, Ifit2, Dhx40, Gbp5, Csf2, Casp4, Pim1, Stx6, Gem

Down-regulated or lower (250):
1600014C10Rik, 2510009E07Rik, Abca1, Abcd1, Abcd2, Abcg1, Abl1, Ago1, Ahnak2, Ankrd44, Anks1, Ap5s1, Apobec1, Arap1, Arfgef2, Arhgap19, Arhgap25, Arhgap30, Arhgap45, Arhgap9, Arid3a, Arid5b, Arl11, Arl4c, Arl8a,
Arrb2, Dok1, Atp13a2, Atp6v0d2, Bhlhe41, Bmf, Btk, Casp9, Cbx6, Ccn2, Cd300a, Cd300lb, Cdk4, Cebpa, Cebpg, Cerk, Cipc, Clasp2, Cln8, Cnr2, Commd9, Cpped1, Crebrf, Csnk1e, Ctdsp2,
Cttnbp2nl, Cul9, Cxcr4, Dapk1, Dclk2, Dcx, Dennd4b, Dennd4c, Dgkz, Dmxl2, Dnaaf9, Dnajb14, Dtnbp1, Dtx4, Egr2, Elovl6, Fbxl19, Fbxo32, Fdft1, Fermt3, Fhip1b, Fli1, Flrt2, Fnip2, Fosl2,
Gcnt1, Gnpda1, Got1, Gpr137b, Gpr146, Gpr157, Gria2, Grin3a, Hcfc1, Hdac5, Hlx, Hmg20a, Hnrnpll, Hpgds, Hs1bp3, Hvcn1, Id2, Ikbkg, Impact, Ing4, Inpp5d, Irf2bp2, Jade2, Jmy, Kidins220,
Kif3b, Klf13, Klhl24, Kmt5c, Lgals8, Lhfpl2, Lpar6, Lrrn3, Lyl1, Map3k1, Mapk7, Mapkapk3, Mavs, Maz, Meis2, Mertk, Mfsd12, Mknk1, Mllt10, Mrgpre, Msl1, Msrb1, Mtus1, Myo1f, Myo9b,
Myt1, N4bp2l1, Nab2, Ncoa1, Ncoa6, Nfib, Nhlrc3, Nhsl3, Npepps, Nsg2, Olig1, Olig2, Osm, P2rx7, Pbx1, Pcmtd2, Peli2, Pfkfb3, Pgpep1, Phf21a, Phf23, Phip, Pip4k2b, Pkn1, Plekha1,
Plekhm1, Plekho1, Plin2, Plin3, Pnpla7, Pogk, Ppm1f, Ppm1h, Mbp, Prkd3, Ptk2b, Pwwp2b, Rab11fip5, Rab7b, Rad50, Raf1, Rassf2, Rassf3, Rbm47, Rcbtb1, Rell1, Renbp, Rev3l, Rftn1, Rgs1,
Rgs2, Rilpl2, Rnf144b, Rragc, Rragd, Rttn, Rxra, S1pr1, S1pr2, Sash1, Sash3, Sbk1, Scamp5, Sec14l1, Sephs2, Sestd1, Sgk1, Sgsh, Sirpa, Slc1a1, Slc26a11, Slc36a1, Slc40a1, Snn, Snx30,
Sox2, Sox4, Ssh1, Ssh3, Stag2, Stat6, Stk38, Syk, Tanc2, Tbc1d16, Tbc1d2b, Tbc1d9, Tcf4, Tcp11l2, Tecpr1, Tifab, Tlr13, Tlr4, Tlr6, Tmem268, Tmem37, Tmem86a, Tmem87b, Tnfaip8l2, Tnfrsf1a,
Tns3, Tpcn2, Tspyl4, Tubb2b, Usp28, Usp30, Vamp4, Vav1, Vps26c, Vps33a, Vsir, Wdr11, Wdr19, Wdr7, Wdr81, Wdr91, Ypel2, Ypel3, Zbtb38, Zbtb4, Zfp36l2, Zfp512b, Zfp652, Zfp704, Zfp710

Gene set: Fty720 Fingolimod Key Microglial GSE90932 1
Study: GSE90932
